# AE-66-YB82_10uM

Organism: Homo sapiens
Source: Harmonizome dataset NIBR DRUG-seq U2OS MoA Box Gene Expression Profiles
Set type: drug perturbation
Association: gene-drug perturbation associations by differential expression of gene following drug perturbation
Measurement: gene expression by RNA-seq

Dose=10uM, 1-N,4-N-bis[4-[[amino-[(3,5-diamino-6-chloropyrazine-2-carbonyl)amino]methylidene]amino]butyl]benzene-1,4-dicarboxamide, Epithelial Sodium Channels (ENaC) Blockers targeting SCNN1A (Novartis, 24739761)

Increased expression (5):
- RPL41 (ribosomal protein L41)
- RPS18 (ribosomal protein S18)
- MT2A (metallothionein 2A)
- LSM7 (LSM7 homolog, U6 small nuclear RNA and mRNA degradation associated)
- PSMD12 (proteasome 26S subunit, non-ATPase 12)

Decreased expression (2):
- CLPTM1L (CLPTM1 like)
- KRT80 (keratin 80)

Link: https://pubchem.ncbi.nlm.nih.gov/compound/24739761
